Organism: Homo sapiens
Source: Enrichr library LINCS L1000 Chem Pert
Set type: genes differentially expressed after treatment with a drug or compound
Resource: https://clue.io/

Up-regulated or higher (47):
- CAV2 (caveolin 2)
- CDK2 (cyclin dependent kinase 2)
- DNMT3L (DNA methyltransferase 3 like)
- PMAIP1 (phorbol-12-myristate-13-acetate-induced protein 1)
- EP400 (E1A binding protein p400)
- NOTCH1 (notch receptor 1)
- CA12 (carbonic anhydrase 12)
- CYP2E1 (cytochrome P450 family 2 subfamily E member 1)
- ASCL1 (achaete-scute family bHLH transcription factor 1)
- CBLB (Cbl proto-oncogene B)
- APEH (acylaminoacyl-peptide hydrolase)
- BAX (BCL2 associated X, apoptosis regulator)
- IGFBP1 (insulin like growth factor binding protein 1)
- TLE6 (TLE family member 6, subcortical maternal complex member)
- CLTA (clathrin light chain A)
- KRT31 (keratin 31)
- CACYBP (calcyclin binding protein)
- LMF2 (lipase maturation factor 2)
- GHR (growth hormone receptor)
- ATXN1 (ataxin 1)
- MSH6 (mutS homolog 6)
- DSG2 (desmoglein 2)
- IDH2 (isocitrate dehydrogenase (NADP(+)) 2)
- CD4 (CD4 molecule)
- DR1 (down-regulator of transcription 1)
- EPB41L1 (erythrocyte membrane protein band 4.1 like 1)
- PDIA6 (protein disulfide isomerase family A member 6)
- PROS1 (protein S)
- IDE (insulin degrading enzyme)
- H2AX (H2A.X variant histone)
- BTF3P11 (basic transcription factor 3 pseudogene 11)
- NPAS2 (neuronal PAS domain protein 2)
- PPP2R5D (protein phosphatase 2 regulatory subunit B'delta)
- CDC20 (cell division cycle 20)
- CDHR1 (cadherin related family member 1)
- BBIP1 (BBSome interacting protein 1)
- BATF (basic leucine zipper ATF-like transcription factor)
- NAXD (NAD(P)HX dehydratase)
- NOLC1 (nucleolar and coiled-body phosphoprotein 1)
- GMNN (geminin DNA replication inhibitor)
- MGRN1 (mahogunin ring finger 1)
- HNRNPL (heterogeneous nuclear ribonucleoprotein L)
- TMEM259 (transmembrane protein 259)
- ADAM20 (ADAM metallopeptidase domain 20)
- NOS2 (nitric oxide synthase 2)
- CA14 (carbonic anhydrase 14)
- IGFBP2 (insulin like growth factor binding protein 2)

Down-regulated or lower (22):
- AGO1 (argonaute RISC component 1)
- CALM1 (calmodulin 1)
- CCND2 (cyclin D2)
- CCND3 (cyclin D3)
- CDC16 (cell division cycle 16)
- CRYGC (crystallin gamma C)
- CXCR4 (C-X-C motif chemokine receptor 4)
- DDX18 (DEAD-box helicase 18)
- DVL1 (dishevelled segment polarity protein 1)
- EID1 (EP300 interacting inhibitor of differentiation 1)
- H2BC8 (H2B clustered histone 8)
- HSPH1 (heat shock protein family H (Hsp110) member 1)
- LOC1720
- MELK (maternal embryonic leucine zipper kinase)
- NRXN2 (neurexin 2)
- PDE4DIP (phosphodiesterase 4D interacting protein)
- PHC1 (polyhomeotic homolog 1)
- PKLR (pyruvate kinase L/R)
- REEP4 (receptor accessory protein 4)
- RNMT (RNA guanine-7 methyltransferase)
- SOX11 (SRY-box transcription factor 11)
- ZNF862 (zinc finger protein 862)

Gene list: CPC007 A549 24H-BRD-K97274161-10.0
